# CPC008 PC3 24H-ncgc00182371-01-10.0

Organism: Homo sapiens
Source: Enrichr library LINCS L1000 Chem Pert
Set type: genes differentially expressed after treatment with a drug or compound
Resource: https://clue.io/

Up-regulated or higher (92):
- ANP32A (acidic nuclear phosphoprotein 32 family member A)
- LOXL1 (lysyl oxidase like 1)
- ASXL2 (ASXL transcriptional regulator 2)
- DLEU2 (deleted in lymphocytic leukemia 2)
- APOE (apolipoprotein E)
- HSPH1 (heat shock protein family H (Hsp110) member 1)
- CAPN7 (calpain 7)
- GAS2 (growth arrest specific 2)
- EBAG9 (estrogen receptor binding site associated antigen 9)
- KRT5 (keratin 5)
- THY1 (Thy-1 cell surface antigen)
- HNF4G (hepatocyte nuclear factor 4 gamma)
- DNASE1L1 (deoxyribonuclease 1 like 1)
- SMC1A (structural maintenance of chromosomes 1A)
- B3GNT1
- JUN (Jun proto-oncogene, AP-1 transcription factor subunit)
- CCL25 (C-C motif chemokine ligand 25)
- MELK (maternal embryonic leucine zipper kinase)
- ERLIN1 (ER lipid raft associated 1)
- HNF4A (hepatocyte nuclear factor 4 alpha)
- HIGD2A (HIG1 hypoxia inducible domain family member 2A)
- HNRNPF (heterogeneous nuclear ribonucleoprotein F)
- UBQLN2 (ubiquilin 2)
- CBX3 (chromobox 3)
- VWA7 (von Willebrand factor A domain containing 7)
- NUDT7 (nudix hydrolase 7)
- CLN3 (CLN3 lysosomal/endosomal transmembrane protein, battenin)
- ASB4 (ankyrin repeat and SOCS box containing 4)
- BEX4 (brain expressed X-linked 4)
- PTPN22 (protein tyrosine phosphatase non-receptor type 22)
- DDX18 (DEAD-box helicase 18)
- CACNA1D (calcium voltage-gated channel subunit alpha1 D)
- ACTG1 (actin gamma 1)
- DDX28 (DEAD-box helicase 28)
- LSM14A (LSM14A mRNA processing body assembly factor)
- ARID1A (AT-rich interaction domain 1A)
- BNC2 (basonuclin zinc finger protein 2)
- CASQ1 (calsequestrin 1)
- AZGP1P1 (AZGP1 pseudogene 1)
- MEIS3P1 (Meis homeobox 3 pseudogene 1)
- IRS4 (insulin receptor substrate 4)
- HIGD1B (HIG1 hypoxia inducible domain family member 1B)
- CALU (calumenin)
- HLF (HLF transcription factor, PAR bZIP family member)
- PKP3 (plakophilin 3)
- HEBP1 (heme binding protein 1)
- AASS (aminoadipate-semialdehyde synthase)
- ADCY2 (adenylate cyclase 2)
- CTIF (cap binding complex dependent translation initiation factor)
- GYPA (glycophorin A (MNS blood group))
- ATP6V1E1 (ATPase H+ transporting V1 subunit E1)
- CDHR1 (cadherin related family member 1)
- PMVK (phosphomevalonate kinase)
- GUCY1B2 (guanylate cyclase 1 soluble subunit beta 2 (pseudogene))
- UBE2C (ubiquitin conjugating enzyme E2 C)
- TAFAZZIN (tafazzin, phospholipid-lysophospholipid transacylase)
- HLTF (helicase like transcription factor)
- GUCY1B1 (guanylate cyclase 1 soluble subunit beta 1)
- SPACA9 (sperm acrosome associated 9)
- PRCP (prolylcarboxypeptidase)
- IGHM (immunoglobulin heavy constant mu)
- GPR107 (G protein-coupled receptor 107)
- MAIP1 (matrix AAA peptidase interacting protein 1)
- PTK2B (protein tyrosine kinase 2 beta)
- EP300 (EP300 lysine acetyltransferase)
- BAP1 (BRCA1 associated deubiquitinase 1)
- NCR3 (natural cytotoxicity triggering receptor 3)
- HNRNPA3 (heterogeneous nuclear ribonucleoprotein A3)
- SZRD1 (SUZ RNA binding domain containing 1)
- MAP2K2 (mitogen-activated protein kinase kinase 2)
- NOX4 (NADPH oxidase 4)
- ASF1A (anti-silencing function 1A histone chaperone)
- UNC93B1 (unc-93B1 regulator of TLR signaling)
- MT1G (metallothionein 1G)
- ACOX3 (acyl-CoA oxidase 3, pristanoyl)
- ANKRD12 (ankyrin repeat domain 12)
- RTN3 (reticulon 3)
- CCDC59 (coiled-coil domain containing 59)
- C11orf71 (chromosome 11 open reading frame 71)
- LINC00115 (long independently transcribed non-coding RNA 115)
- CAPZA2 (capping actin protein of muscle Z-line subunit alpha 2)
- CD81 (CD81 molecule)
- MTMR7 (myotubularin related protein 7)
- CDKN2A (cyclin dependent kinase inhibitor 2A)
- CSN1S1 (casein alpha s1)
- AP2S1 (adaptor related protein complex 2 subunit sigma 1)
- RAP2A (RAP2A, member of RAS oncogene family)
- CYP2W1 (cytochrome P450 family 2 subfamily W member 1)
- HNRNPDL (heterogeneous nuclear ribonucleoprotein D like)
- WASHC3 (WASH complex subunit 3)
- CDC40 (cell division cycle 40)
- NBR1 (NBR1 autophagy cargo receptor)

Down-regulated or lower (92):
- ACTB (actin beta)
- AFM (afamin)
- AGPAT4 (1-acylglycerol-3-phosphate O-acyltransferase 4)
- ALDH3B1 (aldehyde dehydrogenase 3 family member B1)
- AOAH (acyloxyacyl hydrolase)
- AQP1 (aquaporin 1 (Colton blood group))
- ASAP3 (ArfGAP with SH3 domain, ankyrin repeat and PH domain 3)
- ASB1 (ankyrin repeat and SOCS box containing 1)
- ASPN (asporin)
- ATP6V1D (ATPase H+ transporting V1 subunit D)
- ATXN7L1 (ataxin 7 like 1)
- BCLAF1 (BCL2 associated transcription factor 1)
- BHLHE40 (basic helix-loop-helix family member e40)
- BICD2 (BICD cargo adaptor 2)
- BIN1 (bridging integrator 1)
- BLNK (B cell linker)
- BLOC1S1 (biogenesis of lysosomal organelles complex 1 subunit 1)
- BTN3A1 (butyrophilin subfamily 3 member A1)
- C2CD2 (C2 calcium dependent domain containing 2)
- CACNB1 (calcium voltage-gated channel auxiliary subunit beta 1)
- CAPNS1 (calpain small subunit 1)
- CAPRIN1 (cell cycle associated protein 1)
- CAPZA1 (capping actin protein of muscle Z-line subunit alpha 1)
- CASK (calcium/calmodulin dependent serine protein kinase)
- CASP10 (caspase 10)
- CCDC30 (coiled-coil domain containing 30)
- CD163 (CD163 molecule)
- CD164 (CD164 molecule)
- CD7 (CD7 molecule)
- CD86 (CD86 molecule)
- CES3 (carboxylesterase 3)
- CHIC2 (cysteine rich hydrophobic domain 2)
- CLINT1 (clathrin interactor 1)
- CLPP (caseinolytic mitochondrial matrix peptidase proteolytic subunit)
- COL5A1 (collagen type V alpha 1 chain)
- COX7A2 (cytochrome c oxidase subunit 7A2)
- COX7B (cytochrome c oxidase subunit 7B)
- CPNE6 (copine 6)
- CREBBP (CREB binding lysine acetyltransferase)
- CSPG4 (chondroitin sulfate proteoglycan 4)
- CTSE (cathepsin E)
- CTTN (cortactin)
- DAXX (death domain associated protein)
- DDX3X (DEAD-box helicase 3 X-linked)
- DEGS1 (delta 4-desaturase, sphingolipid 1)
- DHRS2 (dehydrogenase/reductase 2)
- DHX9 (DExH-box helicase 9)
- DIAPH1 (diaphanous related formin 1)
- DLEC1 (DLEC1 cilia and flagella associated protein)
- DUSP3 (dual specificity phosphatase 3)
- EIF2B3 (eukaryotic translation initiation factor 2B subunit gamma)
- ERBB2 (erb-b2 receptor tyrosine kinase 2)
- FAM50A (family with sequence similarity 50 member A)
- FBXO11 (F-box protein 11)
- FUBP1 (far upstream element binding protein 1)
- FXYD6 (FXYD domain containing ion transport regulator 6)
- GABBR1 (gamma-aminobutyric acid type B receptor subunit 1)
- GFPT1 (glutamine--fructose-6-phosphate transaminase 1)
- GMIP (GEM interacting protein)
- GPR161 (G protein-coupled receptor 161)
- GRK3 (G protein-coupled receptor kinase 3)
- GZMK (granzyme K)
- HAUS6 (HAUS augmin like complex subunit 6)
- HESX1 (HESX homeobox 1)
- HIKESHI (heat shock protein nuclear import factor hikeshi)
- HNRNPL (heterogeneous nuclear ribonucleoprotein L)
- HPCAL4 (hippocalcin like 4)
- IGFBP1 (insulin like growth factor binding protein 1)
- INTS3 (integrator complex subunit 3)
- IPO9 (importin 9)
- JMJD6 (jumonji domain containing 6, arginine demethylase and lysine hydroxylase)
- KIFBP (kinesin family binding protein)
- LYRM1 (LYR motif containing 1)
- MAPKAPK2 (MAPK activated protein kinase 2)
- NPR1 (natriuretic peptide receptor 1)
- NPRL3 (NPR3 like, GATOR1 complex subunit)
- NUP133 (nucleoporin 133)
- NUS1P3 (NUS1 pseudogene 3)
- OXCT1 (3-oxoacid CoA-transferase 1)
- PIGH (phosphatidylinositol glycan anchor biosynthesis class H)
- PIN1 (peptidylprolyl cis/trans isomerase, NIMA-interacting 1)
- PPP2R5D (protein phosphatase 2 regulatory subunit B'delta)
- PSMG1 (proteasome assembly chaperone 1)
- RAB31 (RAB31, member RAS oncogene family)
- RAI14 (retinoic acid induced 14)
- RECK (reversion inducing cysteine rich protein with kazal motifs)
- STAT5B (signal transducer and activator of transcription 5B)
- ZC2HC1C (zinc finger C2HC-type containing 1C)
- ZNF91 (zinc finger protein 91)
- ZSCAN18 (zinc finger and SCAN domain containing 18)
- ZSCAN2 (zinc finger and SCAN domain containing 2)
- ZWILCH (zwilch kinetochore protein)
